Organism: Rattus norvegicus
Source: Enrichr library DrugMatrix
Set type: genes differentially expressed in rat or human cells and tissues after a compound
Resource: https://ntp.niehs.nih.gov/drugmatrix/

Up-regulated or higher (299):
A2m, Abcb6, Abcc2, Acaa2, Acadm, Acadvl, Acsl3, Acsl4, Actl6a, Adi1, Adora3, Ahcy, Aifm1, Akr1c14, Akr7a3, Alb, Ammecr1l, Anpep, Anxa1, Ap2m1, Apoa2, Apoa5, Apoc1, Arf4, Arl1,
Arl8b, Asgr2, Aspg, Atad3a, Atp1b1, Atp5pb, Atp6ap2, Avpr1a, Baat, Baz1a, Bcap31, Bckdhb, Bmal1, Bri3, Btf3, Bzw1, C17h6orf62-ps1, C18h18orf32, C1qc, C4bpb, C9, Canx, Ccl6, Cd302, Cdc42,
Cdk11bl1, Cdk9, Cdkn1a, Cdo1, Cdv3l1, Cebpa, Cept1, Ces1e, Cfap20, Cfl1, Chka, Cisd1, Cldn3, Clk4, Clpx, Col18a1, Commd6, Comt, Cops4, Cp, Crem, Csad, Ctsl, Cxcl1, Cxcl9,
Cyb5a, Cyp2c22, Cyp2c6, Cyp3a18, Cyp51, Cyp7a1, Dcxr, Ddc, Ddx27, Dio1, Dnajc15, Dpyd, Dstn, Dusp11, Eif2s1, Eif2s2, Eif3g, Eif3h, Eif4a1, Eif5, Enc1, Ephx1, Erlin1, Etf1, Fabp1,
Fcna, Fgf9, Fmo1, Fmo3, G3bp2, Gc, Gdi2, Gk, Glul, Grpel1, Gsta2, Gstm1, H1f0, Hacl1, Hao2, Herpud1, HIAT1, Hmga2, Hmgcr, Hmgcs1, Hnrnpk, Hnrnpm, Hp, Hprt1, Hspe1,
Htra1, Idi1, Il6r, Immt, Itih4, Itpa, Ivns1abp, Kat2b, Pnp, Ldha, Ldhal1, Lmbrd1, Lsm14a, Ltap1, Lurap1l, Map2k5, Map4k3, Mat1a, Mbl1, Mdh2, Mfsd2a, Mgat4b, Mpst, Mrpl16, Mrpl17,
Mrpl53, Mrps30, Mrps7, Mtarc2, Mtss1, Naxd, Ndufa5, Nedd8, Nek7, Nifk, Nme1, Nme2, Nob1, Nop58, Npm1, Nr1i2, Nudt4, Osbpl9, Pah, Pdia3, Pdia5, Pemt, Pfdn5, Pfkfb1, Pgrmc1,
Phb2, Pigr, Pitrm1, Pkp2, Plekhf1, Pmpca, Pmvk, Pnpla2, Pnrc1, Polg2, Pon1, Ppa1, Ppp1cb, Prdx1, Psma4, Psma5, Psma6, Psmb7, Psmd2, Psmd3, Psme1, Ptcd3, Puf60, Pxmp4, Rab11a,
Rbbp7, Rbis, Rbp1, Retreg1, RGD1563521, RGD1564906, Rnf128, Rnf139, Rnf8, Rpl10a, Rpl12, Rpl32, Rpl39, Rps11, Rps19, Rps6, Rpsa, Rsl1d1, RT1-Da, Sar1b, Sc5d, Scp2, Sds, Sec11a, Sec23b,
Selenof, Selenow, Serpina10, Serpina3c, Serpina3n, Serpind1, Sert1, Shmt2, Slc10a1, Slc16a1, Slc22a1, Slc22a18, Slc25a25, Slc37a4, Slc38a2, Slc38a3, Smad5, Snx5, Spcs3, Spp2, Srsf5, Ssr2, Stat3, Stt3b, Sult1e1,
Tacr1, Tarbp2, Tbca, Tbce, Tcp11l2, Tfam, Tgoln2, Timcc, Timm10, Tm4sf4, Tm9sf2, Tmed2, Tmed7, Tmed9, Tmem14c, Tmem256, Tmem50a, Tns1, Tprg1l, Trak1, Tram1, Trap1, Tsku, Tspan12, Ttn,
Txn1, Txndc12, Txnip, Tyrobp, Uba2, Ubald1, Ube2b, Ubl3, Ubqln1, Ubr5, Ugdh, Ugt2b15, Upb1, Uqcrc2, Uso1, Usp3, Usp5, Vim, Vps25, Wbp1l, Wdr18, Yrdc, Zfp354a, Zfx

Down-regulated or lower (301):
Rps5 Cops9 Pts Lias Serping1 Atp5f1a Kank1 Fth1 Ndufb5 Bsg Plbd1 G6pc1 Secisbp2l Xpo7 Tsc22d1 Mavs Nit1 Rpl29 Cd14 Apcs Tmem53 Cisd3 Ybx1 Nudt16 Furin
Banf1 Ndufs6 Echs1 Popdc2 Uqcrh Pecr Acsl1 Nop10 Rdh7 Abat LOC120101643 Eci3 Ndufb10 Gars1 Fasn Trnt1 Atp5mc2 Mrps28 Inmt Abcc6 Atp5mf Dgat2 Cmbl Kmt5c Bkgd
Hypk Acss2 Aadat Tmem135 Mvk Zfp36l1 Ctsh Sec63 Sult1a1 Ndufb11 Ssna1 Pold4 Clns1a Nrep Cdc50a Ran Nlgn2 Cyp2c11 Stat2 Tat Rpl6 Eif4g2 Nr1h3 Agpat2 Serp1
Gjb1 Ndufs2 Pole4 Prodh2 Clp1 Bles03 Atp5mc3 Gcgr Nlrp6 Pck1 Vdac3 Khk Ang Ip6k1 Rcbtb2 Psmb4 Sparc Kcna2 Alas2 Cxxc5 Smpdl3a Sccpdh Rarres2 Prodh1 Tuba1b
Cyp1a2 Tpt1 Chpt1 Hspa8 Cavin3 Atp5mc1 Dmgdh Smpd1 Slc34a2 Ndufa3 Sod1 Orm1 Ugp2 Sult2a1 Cyp2a2 Gucy1b2 Napa Prkd3 Cox5a Samm50 Azgp1 Manf Sephs2 Eef1g Slc25a30
Marchf6 Nit2 Fam120a Lactb2 Cmtr1 C3 Atp5f1d Rps3a Etfb Cideb Dnpep Iah1 Prph Fads2 Clta Dynlt3 Hrg Sdc2 RGD1309362 Taldo1 Pabir1 Otc Gclc Rnase4 Tmem150a
Fads1 HSD3B Gls2 Hsd17b6 Msrb1 Selenop Psmb3 Atp5f1c Lamtor4 Fcf1 Adh4 Sqor Rps15 Hsd17b10 C13h1orf115 Cyp3a23-3a1 Aldh16a1 Isoc2b Hspa5 Itih3 Eef1b2 Mgat3 Lman1 Apoe Ftcd
Fbxo9 Gbe1 Cxcl12 Tspan31 Tmem205 Ndufb7 Mtch2 Churc1 Ccdc167 Cyp2e1 Aif1 Cpb2 Akr1a1 Gamt Cox7b Man1a1 Pxmp2 Vtn Prdx2 Aox1 Plg Retsat Tst Me1 Prcc
Pkig Fgb Pc Mrps35 Oas1k Tpsb2 Sigmar1 Rad23b Mrpl15 Nedd4 Msmo1 Ppdpf Cyp4f6 Nfe2l2 Lrp1 Ppp4r3a Cyp2f4 Timm10b C1h19orf12 SULT1C1 Tmbim6 Gnmt Alcam Larp7 G0s2
Gsta3 Pacc1 Aldh3a2 Ibsp Slc6a13 Nsdhl Csrp1 Urah Slc19a2 Glrx3 Tpcn1 Adhfe1 Id2 Acox2 Ankrd46 Mgst1 Ttc13 Sdhb Rpl23 Trappc1 Tm9sf1 Vkorc1 Fahd1 Smim14 Enpp3
C1s Stmn1 Ca3 Mtarc1 Helz2 Lypla1 Fetub Pex5 Tmem176a LOC120102456 Chdh Serpina3m Selenbp1 Gabarap Hibadh Slc27a2 Ak3 Srd5a1 Ndufs7 Rida Lipc Rps8 Pklr Glyatl2 Rps17
Insig2 Acly Lamp2 Creg1 Hmgn1 Rps7-ps20 Stac3 Adtrp Sdf4 Hal Rpl10 Pgap6 Cth Kmo Fbp1 Oaf Osgin1 Copb2 Dnajc3 Adh1c Amacr Lcat Aldh6a1 Amfr Grhpr
Carhsp1

Gene set: Glipizide-2500 mg/kg in CMC-Rat-Liver-3d
